# CRCGN010_HEPG2_24H:O06

Organism: Homo sapiens
Source: Harmonizome dataset Carcinogenome Chemical Perturbation Carcinogenicity Signatures
Set type: small molecule perturbation
Association: gene-small molecule perturbation associations by differential expression of gene following small molecule perturbation
Measurement: gene expression by L1000 assay

geldanamycin 0.62 um perturbation at 24 h in HEPG2 (Carcinogenome)

Increased expression (1000):
P4HA2, UBE2L6, HSPA1A, H2BC21, LCN2, CGRRF1, TIMP2, TM9SF2, HSPB1, TNIP1, MEST, BAG3, UBQLN2, CDK7, DUSP14, FOXO4, TWF2, EPHB2, CDPF1, CYTH1, ABHD4, PDLIM1, DNM1L, BNIP3L, DHRS7,
PPP1R13B, TEX10, TXNL4B, PTPN1, TM9SF3, LOC124907782, FBXO7, ASB7, CIAO3, TP53BP2, ADI1, FOXJ3, VAV3, UGDH, TIMM22, FAM20B, GTPBP8, ABL1, ATG14, PHAF1, MYO10, TCEA2, BLCAP, MSRA, BIRC2,
HLA-DRA, NCOA3, MKRN1, RFNG, CLPX, SACM1L, EPN3, NOTCH1, YPEL5, GNAI1, HMGCR, NMU, FASTKD5, RNF11, USP7, PTMS, GHR, H2BC12, CTSD, DNMT3A, GOLT1B, PPM1A, EFCAB14, TMEM50A, PTK2,
HMG20B, RAB21, ATP2C1, LBR, KLHL1, PPP2R5A, H1-5, ORC4, HTRA1, OSER1, RTF2, ATG16L1, BAD, EED, FRS2, GPATCH8, SARAF, CFLAR, ZSCAN2, TRAK2, TBC1D15, DSE, NKX2-8, XPO7, TMEM109,
NR3C1, HDGFL3, HMGCS1, TLR3, USP3, ATG5, SMIM40, STYK1, SLC35A1, RGPD1, THUMPD1, TERF2IP, SEC14L4, SLC35A3, ZNF16, LAPTM4A, YARS2, CEBPZ, IMPG2, BEST2, NGRN, CIRSR, SEMA6C, COL4A1, FBXO11,
GEMIN7, FLT4, CACNA2D1, ZNF362, WDR47, ENTPD2, JUP, TAF13, RALB, KDM5A, LRPAP1, TESK1, KLRB1, TMCO1, NEU2, AHDC1, HSPA1B, INPP4B, DYRK3, CTNND1, VEZT, SYF2, MBTD1, GNB5, PRKX,
TPD52L2, PAK4, CCL24, BBX, HAPSTR1, CXCL2, AMN, POLH, SLC27A3, WASF3, GADD45G, NCK1, AREL1, ZDHHC7, MYO5A, HACD3, IL7R, ABCC5, FAABTP, PNRC1, SPAG7, TMEM212, ADGRG1, DNAJC15, GDPD5,
CEMP1, PLEKHF2, THSD4, CWH43, PSMD9, P2RX2, RNASE7, CD9, IST1, IGF2BP2, PIK3CA, H2BC14, AP1G1, TRAPPC6A, GABPA, CNOT8, FCHO1, ZCCHC10, AKAP8L, ARIH1, NCK2, VSX1, PDCD1, NPDC1, PRCP,
TIMM50, LBX1, CAMK1D, CASZ1, LGMN, SNX7, PRDM10, PARP1, FOXB1, MACO1, APOBR, SPSB3, TFAP2A, NEUROG3, KHDRBS2, KIRREL1, MAPKBP1, DYNLT3, PLA2G15, RGS20, GLUL, EFNB1, IKZF2, FBXO31, ZNF205,
KCNA4, HOXA7, FUT1, KRT9, KTN1, GFOD1, HMHB1, ZNF263, ZFHX3, POM121, BCL2L11, BIRC3, LPGAT1, ADGRB1, NPIPA6, FABP2, TSC22D3, CARMIL1, ALOXE3, ZBTB3, GAL3ST1, GP9, GMPR, IQSEC2, LMTK2,
TENT4A, OCRL, ATP11B, FOXD2, TMEM127, GPBP1L1, NDUFA5, TEP1, PTGDR2, ALOX12B, COL2A1, C5AR2, ETV3, CGB8, LMAN1L, ANO10, ACOT11, ZKSCAN4, CACNG1, CLDN11, PTPN21, WBP11, MED21, IGF2R, COL17A1,
MAX, DSTYK, CAB39L, WDR48, CNPY3, MMAB, SPRYD7, SRC, ATXN3, TNFSF18, FGF17, GTF3C3, CD22, TBX6, JRK, AKAP5, MMP9, GUCA2B, NTN3, SDK2, CD59, ITGA2B, TBPL1, DCAF13, ARMCX4,
BMPR2, EPN2, RNF19A, TMEM132A, PPP2R5E, UBE2L3, ADRA2B, LAP3, VAMP3, DCTN4, ARHGAP10, CCNA1, CHERP, ADAMTS8, AGRP, ACP3, ATPAF2, DOC2A, INHA, RNF125, MYZAP, CLDN8, CCNK, TNFRSF25, SIX3,
GABARAPL2, MED6, GFI1B, CDK3, KLF3, PAQR5, SCAI, PHC3, TLX3, NKX3-2, NRIP3, SACK1E, UNC13A, ANKRD11, EXD3, ACVRL1, TNFRSF11A, WT1, ZBTB7C, CHRFAM7A, UQCRC2, DYNC1LI2, PAX2, SPTLC2, HBP1,
PSEN2, TMBIM1, WNT7B, NDEL1, ZFP64, NTAN1, BRSK2, FOXL1, PRKCE, CCL1, GZMM, ROM1, MAP1LC3B, BCO1, CRYGC, GBX2, SLC9A3, IL18RAP, CDC42, PKNOX1, GUCY2D, SLC28A2, CCT8L2, CSNK1G1, PTPRS,
GNPTAB, PSG2, GRN, SCT, TXNIP, TSPAN3, CYCS, HUNK, EXOG, CCDC25, VN1R1, FLT3LG, KLK2, TBXA2R, NUDT9, PDCL, ASCL1, SUMO1, PKIG, TAPT1, IFNAR1, SPDEF, TMEM184C, INSL5, PLCH2,
MILR1, RAB27B, ARHGEF16, CRX, ZIC4, STIM1, SRGN, SSTR3, PDXDC1, BANK1, GPR18, RGS10, CDC50B, MAP7, PRDM12, AGRN, RBM22, PLEKHB2, NEUROG1, NUAK2, CLDN5, SLC6A3, CHMP1A, SORBS1, MS4A12,
FRMD4A, TNFRSF9, IL26, PRDX5, ALOX15B, CD177, COQ8B, ZBTB22, PPM1B, PTPRF, IQSEC1, ISCA1, NR2F2, ARHGEF17, CABP2, AMBRA1, VGLL4, FGF8, SYNJ2BP, EMC3, DMTN, IDS, CEP97, TMUB2, HYAL4,
UBN1, NPRL3, SLC9A2, CDKL1, TNFSF14, LITAF, DNAJB14, DMPK, GPC1, BDH1, H2AC25, BCAM, KRT86, COPS8, SPI1, EVL, KAT6B, CCDC69, GORASP2, DENND4C, CPLX2, TRIM11, BACE2, SNX3, GNL1,
P2RY10, NDUFB7, VPS33B, SMNDC1, SSTR1, GPR50, TBC1D22B, SLC16A8, CD160, CA4, FPR3, NFKBIL1, TNNT1, POU3F4, BTBD7, SYTL2, BMP2K, FRMPD4, RCE1, SPTLC3, NPAS1, ARAP2, TAF1, ADRA1B, MXD4,
PTPN14, AFDN, CUL2, OXCT1, SLC6A9, UBTD1, ACACA, SNX15, ULK1, SIGLEC6, POU4F3, ADAMTS13, DDB1, ALAS1, HS6ST1, ZNF212, GNAI3, CNNM4, CYP2W1, RXFP3, SNX6, SSTR5, PLA2G2F, PRKAG2, HEXIM1,
PLEKHA2, SLC26A1, AHNAK, ARRB1, RERE, ALPK1, ERP44, SYPL1, PLEKHG3, KIFAP3, ZNF12, ASB8, ZNF248, SMG1, CNTNAP3B, KLF13, RFXAP, UTF1, GRHL2, CEBPE, SLC24A1, DLG5, IBSP, PLXNA2, P4HA1,
BSG, HSD11B2, NXPE4, ITM2C, MAPK4, SIX2, MOK, SLC25A12, CDX1, PIK3CB, PLCB3, MBTPS1, FMNL3, RETN, IL18BP, CASK, TRPV6, HOXA2, MAP4, EPS15, PYY, ONECUT1, FGD6, IGFBP5, KIR3DL3,
ANXA11, DOCK10, USP48, NDRG1, ACKR5, FAM204A, PODNL1, LYN, MMP2, CRELD1, H1-3, YY1, NDUFA9, ADAM15, SNRK, ARHGAP35, KCNK12, SPACA1, ADGRD2, SPAG8, NHERF4, ZNF345, SHC3, LTB, SLC11A2,
SESN1, SLAMF8, FOXD1, CREBBP, ZNF668, DAAM1, IL21R, DENND2B, NUCB2, DBF4B, MAGEH1, H2BC3, HOXA6, HNF4G, ATL2, AUTS2, PGLYRP1, WRN, LORICRIN, FSCN1, HOXB3, NRXN3, WNT1, ITGA8, MON1B,
ZFPL1, LOC124906280, NEURL1, CAB39, PKD2L2, OSBP, IL15, CASS4, HDAC5, ELK4, EFNA3, TAAR5, CDHR1, TAPBP, ICAM5, FBXO22, FAM246A, NDUFAF7, ABCG4, PPP1CB, P3H2, MTCH1, CCDC28A, ZSCAN5A, AMELY,
CUL3, PCGF1, NUMA1, ABCC4, TREM2, ARL4C, RNF114, ABCA2, EPS8L1, HTR5A, SPTB, AQP8, HHLA2, LTBP1, APOBEC3G, MFSD6, CTSW, GPATCH2L, BRME1, PI3, KCNJ5, DGKE, WWP1, CYSLTR1, NDUFAF5,
ERMAP, RLN1, TBX10, KLK15, SLC16A1, ZNF292, KIAA0513, CACNA1S, MED25, CALCOCO1, CRYGD, PICK1, ZBTB7A, IGHMBP2, CDK13, CHST5, PRKCQ, CRYBG1, FAM120C, NLGN3, BCAP31, RAI14, CDK17, MYH14, ACE,
SERPINB7, TNFRSF4, CCL5, SSTR2, SAMD4B, CNPY3-GNMT, PBXIP1, MMP26, HMOX1, ALX4, C1QA, PCDHGA1, APOBEC3F, NHERF2, ZNG1A, TRIM56, RALGPS2, B3GALT5, HSD3B2, BNIP2, CD46, GAN, PSMA2, PRRG4, ADAMTS12,
PCBP2, DLGAP1, TAX1BP1, DAZAP2, PLA2G4A, HTR2A, ZNF174, VPS11, SCIN, LFNG, NR1H2, CSF1R, DOCK3, ELOVL4, CNGB3, NUPR1, PTGS1, LHX5, FOXD3, COMMD9, GLYAT, USP53, IFT74, ZNF350, MAST2,
FOXC2, TNRC6B, ATXN7, UBE2E1, ELL, YIF1B, LCE2B, LOC122526780, IKZF5, KCNK7, ZFYVE9, FN3K, THAP3, CUX2, HECA, OR51E2, CETN2, CCDC40, ATP6V0A1, MAP1S, H1-4, CDC14A, ZNF768, SAMD14, FMR1,
IGLL1, SLC6A11, DHX8, GP1BA, CES3, KLHDC8A, NRBP1, IRGC, NBR1, FBXO34, DUX4, MPPED2, CD48, ZNF394, SNCAIP, GPC5, LMX1B, H2BC6, TAF4, GIT2, A4GALT, SHB, KCNQ1, GRIN2A, IFNA6,
FNBP1, PSME3IP1, PRKAA1, ADRA2C, PRLH, UVRAG, METTL16, KBTBD4, ZFP69B, FBXO21, PTTG1IP, TMCC2, MEGF8, ANKRD2, MKRN3, F11R, CATSPERH, CRBN, HSBP1, TRIM31, GABARAPL1, GTF2I, IKZF4, FZD1, RNF2,
CABP5, SEPTIN5, MPZL1, VPS26C, GPR39, TNF, C6orf89, MADCAM1, WIPI2, AFF3, RASA2, PIAS1, CACNA1F, TCL1B, ZNF250, NECTIN1, RNF103-CHMP3, LGALS9C, ZBTB39, GNB1L, HDAC2, DAB2, E4F1, TLK2, YTHDF1,
NPIPB6, CDC40, ETV2, TNFAIP8, KLK11, CRYBB1, VRTN, RAB40C, FGFR1, FSTL4, LRRC49, SNPH, TXLNG, DNAJA1, LOC128966601, THAP4, PRKCD, CD5L, TMEM9B, PCYOX1, TEX13A, MTSS1, ZNF221, FEZF2, B3GALT1,
DEF8, MAPK11, RRN3, CTNNAL1, IFT38, STK10, EFCAB6, SLC35D1, HPSE, PCDHA10, SCRN3, SNAP23, FIP1L1, FGD2, OPRK1, MEAK7, TBCC, TRAF6, FUT5, SEMA3D, WDR82, GYPC, TFDP2, TIGAR, VENTX,
WNT8B, TRPM6, RORC, TUT1, ATP1B1, NUDT4, FBN2, MBOAT2, ST8SIA2, KDELR1, CTDSPL, LUZP1, FADS2, HPCAL4, MYO1D, PRKN, PLD2, TCF25, ABI1, BBC3, COL4A2, KLHL24, ARID5A, HTR1E, SLC1A3,
TCF21, HOXB5, GTF3C4, SLC28A3, MATK, GSK3B, KLK8, WNT7A, FEM1B, DLGAP4, GOLGA6B, MCHR1, BSDC1, ANKS1B, OGA, SYN3, OPN1MW3, NIBAN1, GOLGA8F, TFR2, LY6G6C, LRRC1, THSD1, CAPN1, IL1B,
VPS39, DOT1L, LDLRAP1, DDIT4, PROZ, KLHL27, KIAA1614, ERG28, RBM8A, MYCN, IKBKB, ANKH, CCKAR, SRCAP, ZNF358, ZNF675, GM2A, UBXN1, GAS6, AURKA, STAB1, ESRP1, H3-4, CHP2, TRIM38,
SPRING1, OMP, H2AC19, H2AC6, PPP4R3B, C1QB, STS, ILRUN, OSGIN1, FCGR2B, ANKRD44, BDKRB1, SLC15A3, FGFR2, KRT6A, NRP1, TUBA8, MYH4, ASTN2, SCN2B, CAPN5, IL9, SIGLEC1, THAP10, ECD

Decreased expression (558):
PLEKHJ1, GALE, ABCB6, STUB1, MYC, ZDHHC6, ANKRD10, C2CD5, ETFB, UBE3C, MELK, PSRC1, MRPS16, CDK4, CNDP2, CDC20, PLS1, TUBB6, CCDC86, MRPL12, PPP2R3C, DUSP6, TIMM9, TRIB1, RUVBL1,
TLCD3A, PSMG1, PCK2, PYCR1, SLC5A6, SLC25A13, RSU1, ARFIP2, GNAS, CHMP4B, IER3, TCTN1, ASCC3, SUV39H1, INTS3, HEATR1, NLRP2B, HMGA2, POLR2I, PAFAH1B3, KIF14, DSG2, CDK1, FAM216A, AURKB,
TCERG1, PIK3R4, ADO, RXYLT1, CETN3, CPSF4, CCNA2, STX4, TSPAN4, SKIC2, HSD17B11, ITGAE, STAMBP, NENF, DECR1, ST6GALNAC2, COG4, UBE2A, GNPDA1, NIPSNAP1, TCFL5, ELAC2, NDUFAF3, AGL, NIT1,
TOP2A, DHX29, FOSL1, LSM6, NFKBIA, ICAM1, STK25, POLD4, IFRD2, CD320, RPIA, POP5, ARHGAP1, ERO1A, KEAP1, SRMS, PIH1D1, CBR1, SPDL1, ALG6, MCM10, PREB, RRP9, SCAND1, PUS1,
ZBTB35, MYBL2, TIMM8B, SLC38A10, SLC35B1, RRP12, DDB2, FBXL12, RFC5, TRIP13, CDC6, SPG11, CENPE, MPV17, MSH5, ZPR1, CCDC90B, GYS1, TLR4, PEPD, HADH, METTL1, DAZAP1, SNF8, RPA3,
ASF1B, GLOD4, RPP38, PUS7, CDC45, THTPA, ACOD1, IPO4, PFDN2, NOC3L, PMS1, SLC35F2, IARS2, MYLK, FGFR4, MTERF3, EGR1, SLC25A10, SNRNP40, TXLNA, GMPPB, DFFA, GLRX, RMI1, ENDOG,
ZNF83, ZNF593, MAPK13, CPNE3, RAP1GAP, BAZ1A, TFB1M, SLC39A4, ACY1, AKR7A2, ORMDL2, CEP55, UQCRQ, ASPM, NUP88, ARID5B, BIRC5, AMDHD2, QTRT1, GTF3A, SIGMAR1, DNA2, ENOPH1, DPH2, NUP62,
HOOK2, PGAM4, EMC9, EDEM1, GCDH, CCNB1, TIMM10, RWDD2B, DUS1L, S100A13, IDE, PFN1, ZNF586, RIOX2, AARS1, PYGL, PPY, SCCPDH, COQ4, SERPINE1, NPM3, HACD1, SLC50A1, PXMP2, MARCKSL1,
NME1, CDK2, BCCIP, CSTF3, PLAAT3, RMDN1, DNPH1, PARP4, PRR3, RPH3AL, MYL9, SLC25A11, DCK, LUM, AKAP11, ENTR1, SRRD, NUP85, POLR3K, DAPL1, TRAPPC4, ABCE1, MRPS2, USP11, EIF4EBP3,
MTG1, FHL2, ATF4, STX10, AGMAT, ATAD2, ATP5MC1, EXO1, GEMIN6, COA4, MRPL23, PRMT3, AKAP8, MUS81, LAMTOR2, ANKRD17, TARBP1, FANCI, G3BP1, FTSJ1, INTS6, ASPSCR1, CASP7, LIF, TIMM17B,
POLA1, FIRRM, OXLD1, GPX7, CENPX, SRP54, IMPDH2, E2F5, ABHD14A, POLR2L, SNAPC1, NAT9, NDUFB1, HMMR, TDP1, MRPL17, PFAS, FIS1, SLC16A6, CDC25B, BAX, DHRS4, ASL, OIP5, EXOSC8,
NCAPG2, MRPS33, FARSA, MAD2L1, PLK1, DERA, BORA, DHFR, SRSF7, TROAP, ALG5, FOS, MYBBP1A, SHMT1, PRKDC, MEA1, MRPS31, GCHFR, CCDC92, VARS1, NOP2, APPBP2, PURA, UBE2S, UGGT2,
ZNF232, APEH, SPOUT1, CASP8AP2, ABHD6, MTO1, NCLN, SMC6, WSB2, CRK, CDC7, SLC2A8, MXRA8, CNTRL, RELB, DYNLL1, ACADM, APOH, MXRA5, SS18L2, SOX4, NDN, VCAN, GDF15, DPAGT1,
NCAPH, ASPN, NUTF2, GPR19, UCHL3, HELZ, MAT2A, ITPA, PPP3CB, FIBP, PYCR3, AK6, DCPS, CHEK1, TUBG1, ATIC, RPS27L, NHP2, POLR1G, TRAPPC12, TMEM208, DEPDC1, GALK1, WAS, BTAF1,
DHX30, PA2G4, KRCC1, COX17, PMVK, HNRNPAB, ECH1, APBB3, ZBED5, IFT88, ARCN1, BAG2, IFT25, CAPN3, PPRC1, NRIP1, GPX4, HSD17B8, FASTKD3, SLIRP, HTRA2, TRIM27, RBBP4, CARD8, EZH2,
SUPT20H, MAGEA2B, ARMCX6, KHDC4, BYSL, MRPL3, PACSIN3, PDZRN3, HGH1, DPM2, CCNE1, B3GAT3, EXOSC9, THOC1, BOLA2B, NDUFS2, TRIB3, DIMT1, GEMIN2, NTM, LOC124908558, UBE4A, LDHD, MRPS7, SLC35G2,
FAAP100, RPAP1, CEBPA, GTPBP6, AIMP2, DONSON, FKBP3, ZNF692, DDX50, WDR77, TMEM147, MSTO1, GTF2H5, ATP5MF, MCTS1, OXA1L, ZNF197, ETNK1, PRMT1, GMPPA, DHRS2, UQCR10, LMCD1, ACP6, HSPA14,
TFDP1, UBB, GAGE8, BCS1L, TASOR, RAB20, COL9A3, GSTM3, ACADVL, VMP1, AGAP4, MED13, SYMPK, RNF128, LBHD1, DNAJC13, PITPNM1, PSMB10, MYG1, PCYOX1L, ARMCX3, B4GALT3, STT3A, GAA, HJURP,
ZNF239, MINDY1, SRSF6, TIMM13, DDX46, MDN1, CDKN3, HEBP1, SERPINA2, PDCD5, MPHOSPH6, ZDHHC24, U2SURP, UBA1, FKBP11, TACC3, GLB1L, PFKP, WDR43, MTCH2, SEMA4A, RFC4, PPIF, BRD9, KIF18B,
MSANTD2, MIS18A, YARS1, DDX11, TCTN3, EIF2B4, PLCXD1, SEPHS1, NOP16, SEH1L, PHYH, PDCD11, NEK4, MORC2, PLS3, TRMT2A, PDF, AHCYL1, SPTAN1, PHF10, POLR2H, KIF4A, RPS26, CHST2, CUTC,
LOC128966622, DNAAF2, DENND4B, NT5DC2, DIP2C, NDUFAF1, CYREN, LCMT2, TNFRSF12A, ENOSF1, GFUS, CYBA, TG, ERH, NISCH, RAMP3, MAK16, DDX56, PUS3, TMEM126B, MAGEA1, SERPINB1, TMEM35B, FNBP4, SMC4,
CDCA8, ICAM2, GEMIN4, SLPI, ATF6, LRRC20, KIF11, WDR12, PPP1R14B, PIGF, RNASEH2A, TENT5A, NDUFS7, HNRNPM, CTPS1, TMCO6, DTYMK, SOAT2, CEP192, HRAS, TERF2, GGPS1, THYN1, POLK, NELFE,
PIEZO1, ENO3, TKTL1, EBNA1BP2, CENPS-CORT, SSBP1, PEX10, SQSTM1
